Organism: Homo sapiens
Source: Enrichr library LINCS L1000 Chem Pert
Set type: genes differentially expressed after treatment with a drug or compound
Resource: https://clue.io/

Up-regulated or higher (42):
- AAGAB (alpha and gamma adaptin binding protein)
- ABR (ABR activator of RhoGEF and GTPase)
- ADGRB3 (adhesion G protein-coupled receptor B3)
- ANKRD12 (ankyrin repeat domain 12)
- AOX1 (aldehyde oxidase 1)
- ARHGAP12 (Rho GTPase activating protein 12)
- ASAH1 (N-acylsphingosine amidohydrolase 1)
- ATG12 (autophagy related 12)
- ATP6V0E1 (ATPase H+ transporting V0 subunit e1)
- BAIAP3 (BAI1 associated protein 3)
- BCL6 (BCL6 transcription repressor)
- CACNA1I (calcium voltage-gated channel subunit alpha1 I)
- CALD1 (caldesmon 1)
- CBLL1 (Cbl proto-oncogene like 1)
- CCNF (cyclin F)
- CLCNKB (chloride voltage-gated channel Kb)
- CLU (clusterin)
- CRB1 (crumbs cell polarity complex component 1)
- ELAC2 (elaC ribonuclease Z 2)
- ENSA (endosulfine alpha)
- FZD2 (frizzled class receptor 2)
- GLRX (glutaredoxin)
- GNG5 (G protein subunit gamma 5)
- GNL3L (G protein nucleolar 3 like)
- HESX1 (HESX homeobox 1)
- IL17RC (interleukin 17 receptor C)
- INTS1 (integrator complex subunit 1)
- KAZN (kazrin, periplakin interacting protein)
- MAN2B1 (mannosidase alpha class 2B member 1)
- MIA2 (MIA SH3 domain ER export factor 2)
- NOL3 (nucleolar protein 3)
- NTRK2 (neurotrophic receptor tyrosine kinase 2)
- NUCB2 (nucleobindin 2)
- PARP2 (poly(ADP-ribose) polymerase 2)
- PRG4 (proteoglycan 4)
- PRPF4 (pre-mRNA splicing tri-snRNP complex factor PRPF4)
- PSMA7 (proteasome 20S subunit alpha 7)
- PTK2B (protein tyrosine kinase 2 beta)
- RASGRF1 (Ras protein specific guanine nucleotide releasing factor 1)
- TM4SF1 (transmembrane 4 L six family member 1)
- TRIM13 (tripartite motif containing 13)
- WSB1 (WD repeat and SOCS box containing 1)

Down-regulated or lower (16):
ACSBG1, ANKRA2, AURKA, CCL5, COPZ2, CORO1A, F7, FAM149B1, GMDS, HCN2, HLA-DRA, ID4, MICALL1, NR4A2, SH3BP5, SYNE2

Set: CPC014 HCC515 6H-wortmannin-10.0
